Organism: Homo sapiens
Source: Harmonizome dataset Tahoe Therapeutics Tahoe 100M Perturbation Atlas
Set type: drug perturbation
Association: gene-drug perturbation associations by differential expression of gene following drug perturbation
Measurement: gene expression by RNA-seq

Increased expression (100):
LMO7, NUP93, PDE4D, MUC16, SAMD4A, AKAP13, KYNU, IGF2, LAMB3, RAD51B, CEMIP, MBD5, EZR, NR3C1, GPRC5A, EFNA5, FOXO1, BACE2, MT2A, PRKN, MYO5B, TBC1D8, ANXA2, PDE3A, PABPC1,
PDLIM5, CRIM1, TANC2, SVIL, SMOC1, MTUS1, LIMCH1, EGFR, DLG1, RBM47, GALNT2, MYOF, NAV3, SEMA3A, HUWE1, ITGA2, STEAP4, GPCPD1, NFKB1, ERRFI1, PARD3, RORA, FBF1, OSBPL10, PDE10A,
ALCAM, ATP11A, LRBA, MACF1, INPP4B, MAML3, MACC1, IMMP2L, BRIP1, RSAD2, SERPINA1, EPB41L5, USP9X, UBE2D2, PATJ, NCOR2, SMAD2, IGF1R, UBAP2, RAB3GAP1, GLG1, CMIP, NFAT5, CDC42BPA, SIPA1L3,
ANXA11, SIK3, C3, GCC2, SCD, BCAS3, GRAMD1B, RAPGEF6, SPIDR, ARHGAP32, SLC7A2, CCND1, ASAP2, NPEPPS, SLC39A11, STK4, STC1, TM4SF1, MYO6, DOCK4, ABCA1, FRMD6, USP47, SASH1, PLEC

Decreased expression (100):
- HSP90B1 (heat shock protein 90 beta family member 1)
- FN1 (fibronectin 1)
- HSP90AA1 (heat shock protein 90 alpha family class A member 1)
- HSPA5 (heat shock protein family A (Hsp70) member 5)
- NDRG1 (N-myc downstream regulated 1)
- VIM (vimentin)
- INHBA (inhibin subunit beta A)
- TMSB10 (thymosin beta 10)
- AKAP12 (A-kinase anchoring protein 12)
- RPL35A (ribosomal protein L35a)
- IER3 (immediate early response 3)
- RPS8 (ribosomal protein S8)
- HSP90AB1 (heat shock protein 90 alpha family class B member 1)
- CEACAM5 (CEA cell adhesion molecule 5)
- CANX (calnexin)
- MXD1 (MAX dimerization protein 1)
- RPL26 (ribosomal protein L26)
- TAF1D (TATA-box binding protein associated factor, RNA polymerase I subunit D)
- KDM5B (lysine demethylase 5B)
- ADAMTS6 (ADAM metallopeptidase with thrombospondin type 1 motif 6)
- PLOD2 (procollagen-lysine,2-oxoglutarate 5-dioxygenase 2)
- ABHD17C (abhydrolase domain containing 17C, depalmitoylase)
- HLA-B (major histocompatibility complex, class I, B)
- RPS12 (ribosomal protein S12)
- MAGI2 (membrane associated guanylate kinase, WW and PDZ domain containing 2)
- IGFBP3 (insulin like growth factor binding protein 3)
- RPLP1 (ribosomal protein lateral stalk subunit P1)
- RPL12 (ribosomal protein L12)
- UGCG (UDP-glucose ceramide glucosyltransferase)
- ERO1A (endoplasmic reticulum oxidoreductase 1 alpha)
- ADM (adrenomedullin)
- FMNL2 (formin like 2)
- RRBP1 (ribosome binding protein 1)
- SOX4 (SRY-box transcription factor 4)
- MORF4L2 (mortality factor 4 like 2)
- S100A9 (S100 calcium binding protein A9)
- P4HA1 (prolyl 4-hydroxylase subunit alpha 1)
- PPP2R2A (protein phosphatase 2 regulatory subunit Balpha)
- VGF (VGF nerve growth factor inducible)
- CD44 (CD44 molecule (IN blood group))
- HNRNPH1 (heterogeneous nuclear ribonucleoprotein H1)
- RAI14 (retinoic acid induced 14)
- RPL23 (ribosomal protein L23)
- TIMP3 (TIMP metallopeptidase inhibitor 3)
- HIF1A (hypoxia inducible factor 1 subunit alpha)
- RPS19 (ribosomal protein S19)
- ANKRD11 (ankyrin repeat domain 11)
- CXCL8 (C-X-C motif chemokine ligand 8)
- ACTG1 (actin gamma 1)
- LDHA (lactate dehydrogenase A)
- NUFIP2 (nuclear FMR1 interacting protein 2)
- ASPH (aspartate beta-hydroxylase)
- EIF1 (eukaryotic translation initiation factor 1)
- GOLGA4 (golgin A4)
- GARS1 (glycyl-tRNA synthetase 1)
- HSPH1 (heat shock protein family H (Hsp110) member 1)
- RPL9 (ribosomal protein L9)
- PRKRIP1 (PRKR interacting protein 1)
- PJA2 (praja ring finger ubiquitin ligase 2)
- USP53 (ubiquitin specific peptidase 53)
- HDLBP (high density lipoprotein binding protein)
- FTL (ferritin light chain)
- ADAM9 (ADAM metallopeptidase domain 9)
- RTN4 (reticulon 4)
- P4HB (prolyl 4-hydroxylase subunit beta)
- LAMC2 (laminin subunit gamma 2)
- BASP1 (brain abundant membrane attached signal protein 1)
- RND3 (Rho family GTPase 3)
- MMP1 (matrix metallopeptidase 1)
- RPS24 (ribosomal protein S24)
- CLTC (clathrin heavy chain)
- RTN3 (reticulon 3)
- BMPR2 (bone morphogenetic protein receptor type 2)
- LRRFIP1 (LRR binding FLII interacting protein 1)
- COPA (coat protein complex I subunit alpha)
- GFPT1 (glutamine--fructose-6-phosphate transaminase 1)
- MXI1 (MAX interactor 1, dimerization protein)
- OXR1 (oxidation resistance 1)
- GBE1 (1,4-alpha-glucan branching enzyme 1)
- TRIO (trio Rho guanine nucleotide exchange factor)
- PDE8A (phosphodiesterase 8A)
- THOC2 (THO complex subunit 2)
- RNF145 (ring finger protein 145)
- TMEM165 (transmembrane protein 165)
- ZNF644 (zinc finger protein 644)
- ITPR1 (inositol 1,4,5-trisphosphate receptor type 1)
- CBFA2T2 (CBFA2/RUNX1 partner transcriptional co-repressor 2)
- PDIA6 (protein disulfide isomerase family A member 6)
- PDIA3 (protein disulfide isomerase family A member 3)
- ENO1 (enolase 1)
- KPNB1 (karyopherin subunit beta 1)
- ACSL3 (acyl-CoA synthetase long chain family member 3)
- RPS3 (ribosomal protein S3)
- USP24 (ubiquitin specific peptidase 24)
- HOOK2 (hook microtubule tethering protein 2)
- RPS25 (ribosomal protein S25)
- SCFD1 (sec1 family domain containing 1)
- MIB1 (MIB E3 ubiquitin protein ligase 1)
- RPS27 (ribosomal protein S27)
- CEACAM6 (CEA cell adhesion molecule 6)

Gene set: Sapanisertib_NCI-H2122
Sapanisertib perturbation in NCI-H2122 cell line (Tahoe Therapeutics)
